Organism: Rattus norvegicus
Source: Enrichr library DrugMatrix
Set type: genes differentially expressed in rat or human cells and tissues after a compound
Resource: https://ntp.niehs.nih.gov/drugmatrix/

Up-regulated or higher (332):
Abat, Abcb10, Abcb6, Acadl, Acads, Acly, Acp2, Acsl1, Adh1c, Adnp, Adora3, Akr1b15, Akr7a3, Alad, Amhr2, Ankrd13c, Ap2m1, Apcs, Apoc1, Apoe, Apoo, Arl6ip5, Arpin, Atp1b1, Atp5f1a,
Atp5f1c, Atp5mf, Atp5po, Atp6v0b, Atp6v1f, Babam2, Bag3, Baiap2, Banf1, Bckdhb, Bdh2, Bex3, Bri3, Bud31, C1qa, C1qb, C1qc, Calml4, Camk1, Cbs, Cdh1, Cdhr5, Cela1, Cfap20, Churc1,
Cib1, Clk4, Clns1a, Cog2, Commd9, Cope, Cops4, Cops6, Cox7b, Cpa3, Crem, Cryz, Ctsf, Ctsl, Cux1-ps1, Cxadr, Cxcl11, Cyp51, Dao, Dapk1, Dcxr, Ddc, Ddx24, Defb1, Dennd6a,
Dnajc15, Dpcd, Dph3, Dpp7, Dram2, Dus1l, Dusp11, Dusp7, Dync1li2, Dynll2, Eef1b2, Ehd1, Eif2s1, Eif3h, Eif4a1, Eif4e2, Eif5, Ephx2, Erlin1, Esd, Etfb, Exosc4, Ezr, Faap24, Fahd2a,
Fam98a, Fbxw5, Fcgrt, Fibp, Fkbp5, Flna, Folr1, Fuca1, Gabarap, Gadd45gip1, Gchfr, Gda, Glod5, Glrx3, Glul, Glyatl2, Gmfg, Gpx3, Grpel1, Gss, Gstp1, Haao, Hadh, Hccs, Hexa,
Hmga2, Hnrnpm, Hrg, Hsd17b10, Hspbap1, Hspbp1, Hypk, Inhbe, Inmt, Irf7, Itpa, Ivd, Kars1, Khk, Klc1, Klc4, Krt7, L3hypdh, Lama1, Lamtor2, Lhpp, Lmcd1, LOC690109, Lrpap1, Lrrc42,
Lypla2, Macroh2a1, Man2c1, Mcrip2, Mdh2, Mgmt, Mmp11, Mmp14, Mmp2, Mpst, Mrpl11, Mrpl15, Mrpl27, Mrpl28, Mrps33, Mtarc2, Mxd4, Myh9, Nat8f3, Naxd, Naxe, Ndufa10l1, Ndufa5, Ndufb8, Ndufv2,
Nedd8, Nfib, Nherf1, Nlgn2, Nme1, Nme2, Npc2, Nptxr, Nr1h4, Nrep, Ntmt1, Nudt16l1, Oas1k, Os9, Pacc1, Pah, Papss1, Park7, Paxx, Pcca, Pccb, Pdcd2, Pdzk1ip1, Pecr, Pet100,
Pfdn1, Pgam1, Pgcka1, Phpt1, Pitpnb, Pkp2, Plau, Plbd2, Plcg1, Pmpca, Pc, Pop5, Popdc2, Ppcs, Ppfia4, Ppp1r1a, Ppp2ca, Prdx2, Prelid1, Prodh2, Prss8, Psat1, Psma5, Psma6, Psmb10,
Psmb7, Psmc1, Psmc2, Psme1, Psph, Ptcd3, Ptpn6, Pxmp2, Pyroxd2, Rab11fip5, Rab17, Rab24, Rack1, Ralb, Ran, Rarres2, Rbbp7, Rbis, Rbp1, Rela, RGD1561181, RGD1563521, RGD1564906, RGD1565157, Rho,
Rhoc, Rnasek, Rnaset2, Rnf128, Rpl10a, Rpl32, Rps11, Rps15, Rps19, Rps20, Rps6, Rps8, Rpsa, RT1-DMb, Samm50, Sat2, Scn4a, Sctr, Selenoh, Selenow, Sertad1, Sgta, Siral2, Slc22a1, Slc25a33,
Slc25a4, Slc25a45, Slc6a18, Snrpel1, Snw1, Sod1, Son, Spp2, Ssr2, St3gal5, St3gal6, Stmn1, Stx5, Taf11, Tagln2, Tbce, Tcp1, Tgm2, Tgoln2, Thtpa, Timm10, Timm10b, Timm13, Timm8a1, Tmed10,
Tmed9, Tmem134, Tmem147, Tmem150a, Tmem252, Tmem256, Tnfrsf12a, Tnfsf12, Tns1, Tpm2, Trappc6a, Trim35, Tsen34, Tsku, Tst, Tuba1b, Tubb4b, Tyrobp, Uap1l1, Ubl3, Ubl4a, Ubxn6, Uqcrh, Urod, Use1,
Usp5, Vps51, Washc3, Wtap, Xpo1, Zdhhc16, Zfand6

Down-regulated or lower (268):
Dusp3, Selenop, Dhtkd1, Pttg1ip, Msrb1, Rpl23, Nid2, Pole4, Sumo3, Kgd4, Cisd1, Sft2d2, Cisd3, Mrps16, Sdhb, Pnrc1, Eif3g, Dync1i2, Jkamp, Atp5mc1, Cs, Tceal9, Akr1b1, Dstn, Ctsh,
Dst, Hebp1, Ybx1, Degs1, Id2, Ube2b, Agxt2, Neurod1, Slc27a2, Ctbp1, Cdo1, Scamp2, Anxa5, Lamtor1, Ldha, Lactb2, Rida, Poc1a, Sptbn1, Itm2c, Atp6v1a, Abhd14b, Hsbp1, Actn3, Pgm2,
LOC302085, Acss2, Nit1, Anp32a, LOC103690178, Cdc50a, Chpt1, Acy1, Lamp1, Lamp2, Sparc, Slc6a8, Wfdc2, Alkbh3, Ak3, Vps29, Tmem50b, Smad5, Cox5a, Adss2, Cyb5a, Sdcbp, Prdx1, Eci3, Cops9,
Aadat, Thnsl2, Map4k3, Lrp2, Ibsp, Mpc1, Cxxc5, Hprt1, Xylt1, Mcee, Rraga, Srsf5, Dpys, Wdfy1, Nap1l4, Nupr1, Cox19, Atp5f1d, Fam20c, Macrod1, Iah1, Etnk1, Spp1, Gyg1, Bag1,
Gng13, Clic2, Cdipt, Guk1, Fam120a, Pmm2, Serp1, Isyna1, Micos10, Septin4, PTHR1, Ndufb5, Grn, Slco1a8, Cxcl12, Nudt4, Rps3a, Lyz2, Pmvk, Slc6a12, Rheb, Glyr1, Cldn3, S100a1, H1f0,
Nedd4, Gclc, Ggh, Slc22a12, Slc22a2, S100a4, Pts, Snn, Ptgds, Atp5mc3, Dio1, Actl6a, Slc38a2, Slc34a2, Stmp1, Egf, Hspa8, Mbd3, Acadm, Chd8, Slc45a3, Fst, Uqcrc2, Cdkn2c, Npm1,
Umod, Wbp2, Tff3, Gatm, Rpl6, Slc17a5, G6pc1, Jade1, Csde1, Pqbp1, Gstt3, Tmed2, L1cam, Gclm, Ptprj, Pgrmc1, Txnip, Atp6ap2, Slco1a1, Ces1c, Mal2, Hspa5, Kcna5, Zfp36l1, C13h1orf116,
Cdc42, Slc25a3, Sostdc1, Echs1, Clcnka, Araf, Swi5, Rpl39, Hao2, Plpp3, Hbs1l, Tsc22d1, Atp6v1c1, Unc5a, Coa5, Manba, Fth1, Comt, Cyp2e1, Me1, Scoc, Kcna2, Galnt11, Nr2f2, Sert1,
Epcam, Ndrg1, Kiaa1191, Capg, Phldb1, Acox1, Cycs, Ndufs7, Psma4, Grhpr, Fxyd2, Ca2, Armc10, Dmac1, Pck1, G0s2, Slc3a1, Vdac2, Ccdc47, Tpt1, Slc4a4, Rhot1, Gpha2, Pdia3, Pth2r,
Hibadh, Rab4b, Eva1b, Rpl12, RT1-Da, Bkgd, Atp6v1h, Cltrn, Bsg, Btbd1, Acyp1, Prkg2, Ppp1cc, Ddx1, Slc22a18, Dek, Focad, Sult1c2a, Ddx6, Sephs1, Sypl1, Taldo1, Mat2b, Sdhd, Aspa,
Agpat2, Mrfap1, Bckdk, Osgin1, Rab29, Slc31a2, Ldhb, Cd74, Pkig, Hnmt, Mgst1, Igfbp5, Acta2, Diaph1, Tmem176a, Cryab, Slc25a10, Fbp1

Set: Ampicillin-2000 mg/kg in CMC-Rat-Kidney-5d
